Organism: Homo sapiens
Source: Enrichr library LINCS L1000 Chem Pert
Set type: genes differentially expressed after treatment with a drug or compound
Resource: https://clue.io/

Up-regulated or higher (13):
LMX1B, KLF3-AS1, ZZEF1, IL16, KCND3, ADCK2, GZMK, ACSL5, CXCL2, PRY, ADRB2, KAT7, KHDRBS3

Down-regulated or lower (3):
- CD40 (CD40 molecule)
- HFE (homeostatic iron regulator)
- ZXDC (ZXD family zinc finger C)

Set: CPC001 PC3 24H-w-9 hydrochloride-10.0
